# CDC42SE2

Organism: Homo sapiens
Source: Harmonizome dataset LINCS L1000 CMAP CRISPR Knockout Consensus Signatures
Set type: gene perturbation
Association: gene-gene associations by differential expression of gene A following perturbation of gene B
Measurement: gene expression by L1000 assay

CDC42 small effector 2.  (NCBI Entrez Gene Database, 56990)

Increased expression (248):
APOD, LGALS1, SMURF2, NUDT9, SERPINB2, CCL20, CYP1B1, TM4SF1, OAT, HTRA1, ANXA1, TACSTD2, NOTCH2NLA, XIC, SNAI2, LCN2, CFB, GPRC5A, GALNT3, CLIC4, BASP1, CNTN1, STXBP2, GEM, IPO13,
PTK2B, PDGFC, SERPINA1, KRT19, FN1, BMP4, GALC, DKK1, MMP7, SDCBP, ARHGAP29, SVIL, RCBTB2, VTCN1, EPCAM, THBS1, G0S2, BBX, RHOBTB3, S100P, CNN3, PTK2, CCND2, OLFM4, TFPI2,
PTPRD, JAG1, CAV1, PELI1, NOTCH2, SGK1, KYNU, IFI27, ACSL3, SPINK1, RIPK2, C3, LYN, SCPEP1, H2BC5, PLIN2, ATP2B1, NT5E, SPAG9, PLK2, HSD17B12, TJP2, SEC31A, MMP1, SCD,
PRRC2C, ANXA5, DHRS2, ICAM2, PEG3, MAP4K4, H1-2, PPP1R3C, HDAC9, ADGRG6, EFHD1, EVI2A, REG1A, FABP5, CILP, TPSAB1, TSPAN7, SQLE, SWAP70, SUCO, ODC1, ATP6V1C1, KDM5A, SST, SPOCK1,
CPB1, CHST15, GGT1, ATP8B1, IER5, WSB1, SCG5, SAT1, SERPINE2, PRKCI, ID3, ZNF423, JMJD1C, PPP3CA, DPYSL2, CHD7, PHLDA1, HOMER3, KCTD12, H2AC6, TGFA, CFD, FAM107A, DUSP5, NBL1,
SLC30A1, ADAM9, GLIPR1, TIMM22, TBC1D9, MT1E, DPP4, NELL1, SGCE, REG3A, TPM1, CTSK, KANK1, ZMYM2, STEAP1, PLAT, SUPV3L1, DYNLL1, SIK1, SC5D, OSR2, RNPS1, ADIRF, PDE8A, PLXNC1,
REXO2, TOB1, TPP2, CREB1, ID1, CXCL1, MAMLD1, MN1, ZNF706, HMGA2, EFHD2, PLEKHF2, BIRC3, ZNF532, ARHGEF2, GPX2, MYBL1, ZBTB10, TIPARP, PRKAR2B, ARMCX1, P4HA1, SGMS1, SUN1, FNDC3B,
KLK11, RABGGTB, ARL8B, RALB, AFF1, TPD52, MICAL2, STAM, H2BC12, SPATS2L, MAP1LC3B, GLRX2, CLGN, USP32P2, LPAR6, MEIS2, DYSF, CSRP3, HSPH1, DNMBP, EFNB2, COL9A2, INHBA, CYRIA, GATAD2A,
CXCL10, S100A11, TRIM8, ARMCX3, SFRP4, AMIGO2, RNF115, GPNMB, FST, AP3S1, LIPG, MSLN, PICALM, REG1B, CPE, CHORDC1, MSMB, TSPO, MRPL13, PSME4, CCDC47, ALCAM, CXCL8, ACSL5, PDGFA,
FUBP3, PEG10, SSB, SHB, HSPB8, MYB, RBM15, GATA6, KLHL24, KRAS, CDH1, USP3, H2AC8, SLC25A32, FRMD4B, MIR22HG, LRRC17, MAP2K1, RAP2B, RIN2, CXCL11, PDZRN3, DGKD

Decreased expression (249):
RPS4Y1, PLK1, NRN1, RETREG1, EGR2, CA2, AUTS2, CARMIL1, SELENOP, HOPX, IMPA2, SSBP2, NELL2, PUF60, PAFAH1B3, TXLNA, ADO, CEACAM5, TMEM45A, STMN2, FOXG1, TWF2, FBXO11, CAPNS1, ASF1B,
BIRC5, CHI3L1, GPI, SPP1, SLIT2, DNAJA3, ANOS1, HOXC6, HPGD, ENPP2, EIF1AY, WNT5A, IGFBP2, MEOX2, MYBL2, NETO2, NT5DC2, SOX11, LIG1, ATP6V1D, KRT1, HBB, VSNL1, CLCA4, UBE2S,
PTPRZ1, COXFA4L2, CLCA2, JADE2, LAMP3, SERPINB4, KDM5D, ALDOA, GRB14, RHOA, ETFB, EEF1A2, PRMT1, KIF20A, DSG1, MMP9, SPINK5, AMDHD2, B3GNT1, CFH, SCNN1A, EIF3I, RFC2, SLC25A11, TRIM28,
SERPINB3, WDR1, EHHADH, CD52, COG4, SMARCD2, LY6D, PRPF31, GSTT1, EIF4EBP1, SLC25A1, FPGS, ELAVL1, SLC6A8, NPTX2, TLE5, FIS1, PPFIBP2, MAGEA3, PRDX2, TWIST1, DUSP2, FLOT1, HOXB7, LRRN3,
SFTPA2, CARHSP1, SIRT3, OLFM1, NEFM, DHRS3, FMO2, GAL, MMP12, TLE2, ADH1B, GAMT, RSL1D1, TPM2, NUCB1, ENO2, ATP6V0E2, CYB5A, PSMC3, PPL, DIRAS3, DMD, CEBPA, IL16, RXYLT1,
CALML3, NQO2, RHOH, FABP7, POLR2E, PRKCSH, PCOLCE, STUB1, MAGEA12, MICAL3, CD99, SLPI, AP2S1, SELL, SORBS3, PTGER3, NAP1L4, DNTT, PAK4, NLGN4X, SPRR1A, BEX3, UQCRC2, SERPINB6, EIF3K,
FLOT2, MGAT4B, ALDH5A1, CADPS2, FAM30A, HOXB6, SFTPC, MTA1, ADORA2B, GSTA4, RNASEH2A, RPS6KA1, DSC2, TFAP2C, CALML5, LDLR, CD2, ELP5, FBL, LY6E, SEMA4D, BTBD3, TSEN34, CYB561, TUBB2A,
MUC5B, AKAP7, HACL2, LAPTM5, AP2M1, PRF1, DHPS, CD200, ZBED1, KLF6, CSK, KRT13, CH25H, DDX11, S100B, HLA-DPA1, TMSB15A, LAMA4, PPBP, OAZ1, TUBB2B, SERPING1, FCMR, ETHE1, UBXN6,
CYFIP2, CDCA3, PRAME, DHFR, ACOX2, POLR2I, CAND1, DHRS11, DCAF10, GANAB, BDH1, LIMA1, PRL, HCP5, NUSAP1, PITX1, ANKRD13C-DT, P4HB, ECI2, FARSA, SLC25A6, SRR, KCNN2, VAMP5, GET3,
BCKDK, LOX, CDH2, F12, DSG3, SAMM50, KDELR1, CDIPT, SOSTDC1, PSMD9, SFTPB, EGR3, SCGB1A1, ABCB4, CHMP2A, OXTR, AKAP8, TPX2, SNRPB, ADCY3, TPM4, NHP2, SPRR1B, NABP2

Link: https://ncbi.nlm.nih.gov/gene/56990
